Organism: Homo sapiens
Source: Harmonizome dataset CMAP Signatures of Differentially Expressed Genes for Small Molecules
Set type: small molecule perturbation
Association: gene-small molecule associations by differential expression of gene following small molecule perturbation
Measurement: gene expression by microarray

Increased expression (100):
NFKB2 NPM3 ARAP2 SCARB1 SYT1 UGCG NAB1 DUSP1 TNFAIP3 VAMP2 ZNF701 HHEX PDE1C DENND3 SAP30 HIC2 JUNB TMC7 COL5A1 EIF4A1 FST SOAT1 APLP2 ICAM1 SLC16A7
GADD45B CXCL2 KLF7 FKBP10 TMCC1 SPATA2L ADM GPRC5B CLN8 CXCL6 IL6ST ALDH1B1 EVI5 TRMO SRD5A3 POLR2D H1-3 CXCL8 SOCS2 TGFB2 LIN37 MAP3K20 CD83 TRAPPC14 MMP13
CCN1 ABCB6 NFKBIA MDFIC BRF1 HOMER3 MAPK14 BAG4 SNAPC1 KLF6 IL18 CLEC2B TRAPPC10 CCN2 IFT74 GPR176 THBS1 GAD1 CXCL1 DTNA BIRC3 SOS2 AMIGO2 SERPINE1 AFAP1
CDK17 TK2 CXCL3 NAV3 NFKBIE STAM2 GOLGA8A BRIP1 RAB40B LGR5 WDR1 VWA8 GLIPR1 KRIT1 MACF1 SIK3 INHBA PDLIM2 MCL1 PTX3 HERC4 TRIO FGF5 NOLC1 SEC14L1

Decreased expression (98):
ABHD8, AKR1B1, AKR1C3, ALDH3A1, ANXA10, APOLD1, ARAP3, ARMC6, ASB13, BAK1, BAP1, BCL11B, CBL, CCNJL, CIAO3, CPEB1, CSRNP3, DHRS11, DYSF, ECM1, ENTPD5, ERMAP, ERMP1, ETNK2, F3,
F8, FHOD1, FIG4, FZD3, GRHL2, GTPBP2, HIRA, IFT46, IFT54, KDM5C, KIAA0513, KIF13B, KLC2, KLK5, LMNB1, LOC100272216, LPAR3, MAN2B2, MANBA, MEIS1, METTL25B, MICALL2, MNX1, MXD3, NDRG4,
NID2, NPDC1, ORC1, P2RX5, PAK6, PALMD, PAQR4, PARD6A, PLD2, PLEKHM2, PPP1R26, PPP3R1, PRR3, PTGFR, PTTG3P, RAB17, RGS17, S100A9, SALL2, SCAMP5, SCPEP1, SECTM1, SENP7, SLC20A2, SMYD5,
SOX9, SP140L, SPAG4, SPIDR, STX1A, TAGLN3, TBX19, TENM4, TGFB3, TM7SF2, TMEM121, TMEM242, TNS2, TRIM9, TXNL4B, XK, XYLT2, ZC4H2, ZNF365, ZNF552, ZNF671, ZNF770, ZNHIT2

Gene set: vinburnine-7154
